Gene set: 5-Azacytidine_MIA PaCa-2
Species: Homo sapiens
Database: Harmonizome dataset Tahoe Therapeutics Tahoe 100M Perturbation Atlas
Description: 5-Azacytidine perturbation in MIA PaCa-2 cell line (Tahoe Therapeutics)
Set type: drug perturbation
Association: gene-drug perturbation associations by differential expression of gene following drug perturbation
Measurement: gene expression by RNA-seq

Increased expression (100):
TMSB4X, SCD, DST, EZR, CANX, SLC38A2, RAI1, MACF1, HSP90AB1, DLG1, CD44, CALR, ARHGAP5, APP, EFNA5, NFAT5, LDHA, YWHAG, HDAC9, ENO1, HNRNPA2B1, EHBP1, RUNX1, EEF2, YWHAE,
GBE1, PLK2, MYOF, PSD3, ERRFI1, TSC22D1, NPM1, EPHA4, AFF4, SRRM2, FMNL2, CAPRIN2, MBNL2, IL1RAPL1, RPS3, ADAM10, IGF2BP3, DOCK11, SLK, USP9X, ANGPTL4, GCNT2, SEMA3A, SRGAP1, MYH9,
SLC4A7, RPL4, ANKRD36, RERE, YEATS2, MINDY2, PKM, BNIP3L, PYGL, PHF3, PGK1, PLEKHA4, BZW1, MAP4, ZNF217, TPM3, TPR, RPL41, CXCL8, VMP1, SYNCRIP, KLF6, DYNC1H1, HNRNPA1, GPRC5A,
SMG1, HNRNPH1, SET, ITPR3, ESYT2, ERC1, SQSTM1, TOMM20, HERC4, TTC3, JUN, PODXL, NGLY1, BCAR3, SERPINE1, HNRNPU, DPYSL2, YWHAZ, SGK1, DNAJC5, RABGEF1, SERPINA3, LOXL2, MYC, PPP1R15A

Decreased expression (100):
GAPDH MT2A FTL ERO1A HMGA1 TMSB10 POTEF LOC112694756 HLA-B EGR1 HSP90AA1 P4HB RAB7A RPL28 RPS6 SRGN MAP1LC3B WARS1 RPS23 MT1E KMT2E ZFAND3 RPS19 BRD2 RPS8
ACTG1 SEPTIN7 NUCKS1 RPS10 MARK3 S100A10 RPS15 GCLM IARS1 HSPA9 PUM2 TM4SF1 NDRG1 ZNF207 TPT1 RPS16 PDIA3 DEK PNISR ANKRD11 WAC PTMA TSC22D2 RTN4 RPLP2
TUBB4B GNAS S100A9 FXR1 HSP90B1 RPL36 ASPM ATP5F1B FOSL1 B2M RPS25 RPLP1 DYRK1A RPS29 TBL1XR1 RPS5 RPL38 ARIH1 PSMD14 MYADM RPL36A UBE2B SRPK2 RPL9 RPL21
TAX1BP1 BRWD1 TUBA1B SRSF3 PFN1 RPL11 EMP1 BSG PHLDA1 SESN2 CDCP1 ARID4B UBC RPL8 SETX FERMT1 MARCHF6 RBM27 SREK1 RPS21 ENO2 CNOT1 RPL19 SHC1 CMSS1
